# CPC013 SKB 24H-BRD-K07395346-10.0

Organism: Homo sapiens
Source: Enrichr library LINCS L1000 Chem Pert
Set type: genes differentially expressed after treatment with a drug or compound
Resource: https://clue.io/

Up-regulated or higher (23):
CLPP STAMBP PPID CASKIN2 ARHGAP35 ADAMTS2 ASAP3 BABAM2 ZNF91 CHCHD7 CENPF ASMT CAPN3 ETHE1 CYP2A7 RAB11FIP2 BEND5 ZNF862 ANGPT2 ATXN7L1 CRB1 HRH3 CSPG4

Down-regulated or lower (34):
- COPS8 (COP9 signalosome subunit 8)
- CAMLG (calcium modulating ligand)
- JPT2 (Jupiter microtubule associated homolog 2)
- NR0B2 (nuclear receptor subfamily 0 group B member 2)
- H2BC8 (H2B clustered histone 8)
- HLA-DRA (major histocompatibility complex, class II, DR alpha)
- MCM3AP (minichromosome maintenance complex component 3 associated protein)
- MAB21L1 (mab-21 like 1)
- OGFOD3 (2-oxoglutarate and iron dependent oxygenase domain containing 3)
- HUNK (hormonally up-regulated Neu-associated kinase)
- TGFB2 (transforming growth factor beta 2)
- CDC14B (cell division cycle 14B)
- PPWD1 (peptidylprolyl isomerase domain and WD repeat containing 1)
- NR4A3 (nuclear receptor subfamily 4 group A member 3)
- LDLRAP1 (low density lipoprotein receptor adaptor protein 1)
- PTMA (prothymosin alpha)
- ITGB4 (integrin subunit beta 4)
- FLAD1 (flavin adenine dinucleotide synthetase 1)
- DOCK6 (dedicator of cytokinesis 6)
- TBC1D1 (TBC1 domain family member 1)
- KCND3 (potassium voltage-gated channel subfamily D member 3)
- CEBPZ (CCAAT enhancer binding protein zeta)
- CCNB1 (cyclin B1)
- FERMT2 (FERM domain containing kindlin 2)
- PTPRC (protein tyrosine phosphatase receptor type C)
- APMAP (adipocyte plasma membrane associated protein)
- NSUN6 (NOP2/Sun RNA methyltransferase 6)
- NR4A2 (nuclear receptor subfamily 4 group A member 2)
- NEU2 (neuraminidase 2)
- HUS1 (HUS1 checkpoint clamp component)
- ETF1 (eukaryotic translation termination factor 1)
- NR0B1 (nuclear receptor subfamily 0 group B member 1)
- TMEM106C (transmembrane protein 106C)
- CORO1A (coronin 1A)
